Organism: Homo sapiens
Source: CM4AI KOLF21J CRISPRi Gene Perturbation Atlas, Harmonizome

Up-regulated genes (266):
A1BG, ABCB1, ABCD2, ACOX2, ACSM5, ADGRG1, ADSS2, AGK, AKAP5, ALG1L2, ALOX15B, AMER2, AMH, ANKRD33, APLP1, AQP4, ARCN1, ARGFX, ARHGEF15, ARHGEF38, ARMCX5-GPRASP2, ASB2, ASGR2, ASIC4, ATP10B,
ATP12A, ATP1A4, AVP, AVPR1B, AZGP1, B3GALT2, BATF2, BCL2, BCL2L15, BHLHE41, BNIP2, BSND, BSX, BTNL9, C3, C5AR1, C6orf118, C8G, C8orf48, C9orf152, CABP4, CALHM5, CAND1, CAV1, CBLIF,
CD19, CD70, CD80, CD86, CD8A, CD8B, CER1, CFAP184, CFAP53, CFB, CIDEA, CLEC1A, CLEC2A, CLIC5, CLK3, CNGB3, CNIH4, CPA2, CPA3, CPLANE2, CRIPTO3, CRX, CYP21A2, CYP26C1, CYP27B1,
CYP3A7, DCAF12L2, DKK2, DLK1, DNAH8, DND1, DRC7, EFCAB3, EHBP1, EIF4EBP2, ERAS, EXOC3L1, FAM209A, FAM216A, FAM216B, FBXO17, FCAR, FGR, FOXA2, FSTL3, GABBR1, GALNT17, GBP3, GCKR, GDA,
GDF10, GDF6, GLB1L, GMFG, GOLGA8H, GOLGA8N, GPR150, GPR151, GPR179, GRIN1, GSC2, HES2, HJV, HRH1, IER5L, IGIP, IHH, IL18R1, IL40, IMPG2, IRX3, IRX5, ITGAM, ITLN2, KAZALD1,
KCNE1, KCNE2, KCNJ15, KIAA1191, KLF9, KPNA3, LANCL3, LCP1, LEP, LGR5, LIN9, LIPH, LIX1, LMO1, LOC124904542, LPGAT1, LRRC36, LURAP1L, LY96, MAEL, MISP3, MLC1, MOS, MRTFB, MT1G,
MTMR11, MUSK, MYL10, MYL7, MYLK2, MYZAP, NBN, NCAN, NCBP1, NEO1, NEU4, NICN1, NOM1, NPSR1, NRBP2, NRP1, NT5C2, NUTM2D, NWD1, OAF, OLIG2, OPRL1, OR10AG1, OR52H1, P2RY12,
PAK1, PARP4, PCDHB6, PDCD1, PDYN, PDZD11, PEAR1, PGA5, PKD2L1, PKDREJ, PLA2G12B, PLA2G5, PNLDC1, POTEI, PPP1R27, PRR29, PSORS1C1, PSTPIP1, PVALEF, PYGM, RASA1, RELT, RGPD5, ROBO4, RRN3,
RSPH6A, RTN4RL2, RUNX1T1, S1PR1, SAA2, SCAMP5, SEL1L2, SERPINB3, SETD4, SF1, SH3TC1, SHQ1, SLC17A8, SLC26A7, SLC31A1, SLC39A5, SLC3A2, SLC6A2, SLC6A4, SLC9A8, SMIM43, SMPD3, SOWAHD, SPATA22, SPEM2,
SPINK4, SPINK6, SPMIP11, STAT1, STN1, SUSD2, TBCD, TCF23, TENT5D, TEX50, TGDS, TMC8, TMEM65, TNFAIP3, TNFRSF11B, TNIP3, TNNI1, TP63, TPCN2, TPPP, TPPP3, TTBK1, TTC22, TTC24, TTC39B,
TUBB8, TYW5, UPK3B, UROC1, USH1G, VCX, VSIR, VTN, VWA5B2, WFDC13, WFDC6, WNT16, XRCC2, XYLT2, ZACN, ZPLD1

Silenced gene: SLC25A17
